# LJP006 A375 24H-withaferin-a-3.33

Organism: Homo sapiens
Source: Enrichr library LINCS L1000 Chem Pert
Set type: genes differentially expressed after treatment with a drug or compound
Resource: https://clue.io/

Up-regulated or higher (121):
- ADAMTS1 (ADAM metallopeptidase with thrombospondin type 1 motif 1)
- ADM (adrenomedullin)
- ADRB2 (adrenoceptor beta 2)
- APOD (apolipoprotein D)
- ASS1 (argininosuccinate synthase 1)
- ATF3 (activating transcription factor 3)
- ATP1B1 (ATPase Na+/K+ transporting subunit beta 1)
- BAG3 (BAG cochaperone 3)
- BASP1 (brain abundant membrane attached signal protein 1)
- BCL6 (BCL6 transcription repressor)
- BIRC3 (baculoviral IAP repeat containing 3)
- BLNK (B cell linker)
- BRD2 (bromodomain containing 2)
- BTG2 (BTG anti-proliferation factor 2)
- CCN1 (cellular communication network factor 1)
- CCNL1 (cyclin L1)
- CDK5R1 (cyclin dependent kinase 5 regulatory subunit 1)
- CDKN2AIP (CDKN2A interacting protein)
- CITED2 (Cbp/p300 interacting transactivator with ED-rich tail 2)
- CLU (clusterin)
- COL1A1 (collagen type I alpha 1 chain)
- CRISP3 (cysteine rich secretory protein 3)
- CX3CR1 (C-X3-C motif chemokine receptor 1)
- CXCL12 (C-X-C motif chemokine ligand 12)
- DCLK1 (doublecortin like kinase 1)
- DDIT3 (DNA damage inducible transcript 3)
- DLK1 (delta like non-canonical Notch ligand 1)
- DNAJB1 (DnaJ heat shock protein family (Hsp40) member B1)
- DUSP1 (dual specificity phosphatase 1)
- EGR1 (early growth response 1)
- EGR3 (early growth response 3)
- ESR1 (estrogen receptor 1)
- FCGR3B (Fc gamma receptor IIIb)
- FOS (Fos proto-oncogene, AP-1 transcription factor subunit)
- FOSB (FosB proto-oncogene, AP-1 transcription factor subunit)
- GADD45A (growth arrest and DNA damage inducible alpha)
- GADD45B (growth arrest and DNA damage inducible beta)
- GAL (galanin and GMAP prepropeptide)
- GCH1 (GTP cyclohydrolase 1)
- GEM (GTP binding protein overexpressed in skeletal muscle)
- H1-2 (H1.2 linker histone, cluster member)
- H2BC12 (H2B clustered histone 12)
- H2BC12L (H2B clustered histone 12 like)
- H2BC5 (H2B clustered histone 5)
- H2BC6 (H2B clustered histone 6)
- H2BC7 (H2B clustered histone 7)
- H2BC8 (H2B clustered histone 8)
- H2BC9 (H2B clustered histone 9)
- HERPUD1 (homocysteine inducible ER protein with ubiquitin like domain 1)
- HMGCS1 (3-hydroxy-3-methylglutaryl-CoA synthase 1)
- HMOX1 (heme oxygenase 1)
- HSPA6 (heat shock protein family A (Hsp70) member 6)
- HSPH1 (heat shock protein family H (Hsp110) member 1)
- ID2 (inhibitor of DNA binding 2)
- IER2 (immediate early response 2)
- IER5 (immediate early response 5)
- IFRD1 (interferon related developmental regulator 1)
- IKZF1 (IKAROS family zinc finger 1)
- IL6 (interleukin 6)
- ING3 (inhibitor of growth family member 3)
- IRAG2 (inositol 1,4,5-triphosphate receptor associated 2)
- IRF8 (interferon regulatory factor 8)
- JUN (Jun proto-oncogene, AP-1 transcription factor subunit)
- JUNB (JunB proto-oncogene, AP-1 transcription factor subunit)
- KCTD5 (potassium channel tetramerization domain containing 5)
- KLF10 (KLF transcription factor 10)
- KLF2 (KLF transcription factor 2)
- KLF4 (KLF transcription factor 4)
- KLF6 (KLF transcription factor 6)
- LUC7L3 (LUC7 like 3 pre-mRNA splicing factor)
- LYN (LYN proto-oncogene, Src family tyrosine kinase)
- MAPK13 (mitogen-activated protein kinase 13)
- MT1F (metallothionein 1F)
- MT1M (metallothionein 1M)
- MT1X (metallothionein 1X)
- MUC5B (mucin 5B, oligomeric mucus/gel-forming)
- MYC (MYC proto-oncogene, bHLH transcription factor)
- NCK1 (NCK adaptor protein 1)
- NR4A1 (nuclear receptor subfamily 4 group A member 1)
- NR4A2 (nuclear receptor subfamily 4 group A member 2)
- NXF1 (nuclear RNA export factor 1)
- ODC1 (ornithine decarboxylase 1)
- OSR2 (odd-skipped related transciption factor 2)
- PADI2 (peptidyl arginine deiminase 2)
- PDGFRL (platelet derived growth factor receptor like)
- PLAGL1 (PLAG1 like zinc finger 1)
- PLBD1 (phospholipase B domain containing 1)
- PLK2 (polo like kinase 2)
- PMAIP1 (phorbol-12-myristate-13-acetate-induced protein 1)
- POLG2 (DNA polymerase gamma 2, accessory subunit)
- PPM1D (protein phosphatase, Mg2+/Mn2+ dependent 1D)
- PPP1R15A (protein phosphatase 1 regulatory subunit 15A)
- RBM25 (RNA binding motif protein 25)
- RGS16 (regulator of G protein signaling 16)
- RGS2 (regulator of G protein signaling 2)
- RHOB (ras homolog family member B)
- RSRC2 (arginine and serine rich coiled-coil 2)
- RYBP (RING1 and YY1 binding protein)
- S100P (S100 calcium binding protein P)
- SAP18 (Sin3A associated protein 18)
- SAT1 (spermidine/spermine N1-acetyltransferase 1)
- SCGB1D2 (secretoglobin family 1D member 2)
- SCGB2A2 (secretoglobin family 2A member 2)
- SELE (selectin E)
- SERPINF1 (serpin family F member 1)
- SERPINI1 (serpin family I member 1)
- SLC39A14 (solute carrier family 39 member 14)
- SMIM7 (small integral membrane protein 7)
- SPATS2L (spermatogenesis associated serine rich 2 like)
- SRSF7 (serine and arginine rich splicing factor 7)
- ST7 (suppression of tumorigenicity 7)
- TCF4 (transcription factor 4)
- TFAP2A (transcription factor AP-2 alpha)
- TNFAIP3 (TNF alpha induced protein 3)
- TRA2B (transformer 2 beta homolog)
- TRIM36 (tripartite motif containing 36)
- TUFT1 (tuftelin 1)
- TXNIP (thioredoxin interacting protein)
- ZFP36 (ZFP36 zinc finger CCCH-type)
- ZFP36L1 (ZFP36 like 1 zinc finger CCCH-type)
- ZNF586 (zinc finger protein 586)

Down-regulated or lower (53):
AHR AKR1C3 ALOX5 AREG ASPH B4GALT6 C1orf116 CA12 CA9 CD59 COPA DRAM1 ERBB3 EREG EXOSC4 FZD6 GDE1 GPSM2 GSTO1 GSTP1 HOPX IARS2 IL13RA2 JAG1 KLHL9
LAMP2 LTBP1 LUM MGP MN1 MSRB2 NIT1 NQO1 NRIP1 PANK3 PLCB1 PLIN2 POLD4 POSTN PSMD10 RAB13 RAB4A RBP1 SCAND1 SLC5A3 SVIL TMED10 TMX4 TNS1 TNS3
USP6NL WWTR1 YWHAE
